Organism: Homo sapiens
Source: Enrichr library LINCS L1000 Chem Pert
Set type: genes differentially expressed after treatment with a drug or compound
Resource: https://clue.io/

Up-regulated or higher (92):
- ABHD2 (abhydrolase domain containing 2, acylglycerol lipase)
- ACSF2 (acyl-CoA synthetase family member 2)
- ACTL8 (actin like 8)
- ADCYAP1 (adenylate cyclase activating polypeptide 1)
- ADRA1A (adrenoceptor alpha 1A)
- AGO2 (argonaute RISC catalytic component 2)
- AGRN (agrin)
- AHNAK (AHNAK nucleoprotein)
- AKAP13 (A-kinase anchoring protein 13)
- ANKRA2 (ankyrin repeat family A member 2)
- AP1M2 (adaptor related protein complex 1 subunit mu 2)
- AP2S1 (adaptor related protein complex 2 subunit sigma 1)
- APOE (apolipoprotein E)
- ARHGEF3 (Rho guanine nucleotide exchange factor 3)
- ATP6V0E1 (ATPase H+ transporting V0 subunit e1)
- AURKA (aurora kinase A)
- AVP (arginine vasopressin)
- AZGP1P1 (AZGP1 pseudogene 1)
- BBS4 (Bardet-Biedl syndrome 4)
- C11orf71 (chromosome 11 open reading frame 71)
- C6orf62 (chromosome 6 open reading frame 62)
- CAPZA2 (capping actin protein of muscle Z-line subunit alpha 2)
- CBLL1 (Cbl proto-oncogene like 1)
- CCDC91 (coiled-coil domain containing 91)
- CCHCR1 (coiled-coil alpha-helical rod protein 1)
- CCL19 (C-C motif chemokine ligand 19)
- CCL25 (C-C motif chemokine ligand 25)
- CCND1 (cyclin D1)
- CENPC (centromere protein C)
- CFH (complement factor H)
- CMAS (cytidine monophosphate N-acetylneuraminic acid synthetase)
- CNOT3 (CCR4-NOT transcription complex subunit 3)
- CNOT8 (CCR4-NOT transcription complex subunit 8)
- COL1A1 (collagen type I alpha 1 chain)
- CSNK1G1 (casein kinase 1 gamma 1)
- CYP2W1 (cytochrome P450 family 2 subfamily W member 1)
- CYP51A1 (cytochrome P450 family 51 subfamily A member 1)
- DCUN1D4 (defective in cullin neddylation 1 domain containing 4)
- DEXI (Dexi homolog)
- DHRS12 (dehydrogenase/reductase 12)
- DICER1 (dicer 1, ribonuclease III)
- DTL (denticleless E3 ubiquitin protein ligase adapter)
- DVL1 (dishevelled segment polarity protein 1)
- ERLIN1 (ER lipid raft associated 1)
- EZH2 (enhancer of zeste 2 polycomb repressive complex 2 subunit)
- FBXL12 (F-box and leucine rich repeat protein 12)
- FN1 (fibronectin 1)
- GRTP1 (growth hormone regulated TBC protein 1)
- GTF2H2B (general transcription factor IIH subunit 2B (pseudogene))
- HADHA (hydroxyacyl-CoA dehydrogenase trifunctional multienzyme complex subunit alpha)
- HEBP1 (heme binding protein 1)
- HEMK1 (HemK methyltransferase 1, mitochondrial release factors N(5)-glutamine)
- HLF (HLF transcription factor, PAR bZIP family member)
- HLTF (helicase like transcription factor)
- HOMER2 (homer scaffold protein 2)
- HSD17B11 (hydroxysteroid 17-beta dehydrogenase 11)
- HSP90B1 (heat shock protein 90 beta family member 1)
- HSPH1 (heat shock protein family H (Hsp110) member 1)
- IFI44L (interferon induced protein 44 like)
- IFNA2 (interferon alpha 2)
- IGHM (immunoglobulin heavy constant mu)
- IL16 (interleukin 16)
- ITGA2B (integrin subunit alpha 2b)
- ITIH4 (inter-alpha-trypsin inhibitor heavy chain 4)
- KLF3-AS1 (KLF3 antisense RNA 1)
- LAMB4 (laminin subunit beta 4)
- LAP3 (leucine aminopeptidase 3)
- MELK (maternal embryonic leucine zipper kinase)
- MTERF3 (mitochondrial transcription termination factor 3)
- MVB12B (multivesicular body subunit 12B)
- NR0B1 (nuclear receptor subfamily 0 group B member 1)
- NR0B2 (nuclear receptor subfamily 0 group B member 2)
- NR3C1 (nuclear receptor subfamily 3 group C member 1)
- NXT1 (nuclear transport factor 2 like export factor 1)
- PHGDH (phosphoglycerate dehydrogenase)
- PKP3 (plakophilin 3)
- PMAIP1 (phorbol-12-myristate-13-acetate-induced protein 1)
- PRCP (prolylcarboxypeptidase)
- PTK2B (protein tyrosine kinase 2 beta)
- RBMX (RNA binding motif protein X-linked)
- SMNDC1 (survival motor neuron domain containing 1)
- SYNGR3 (synaptogyrin 3)
- SYTL2 (synaptotagmin like 2)
- SZRD1 (SUZ RNA binding domain containing 1)
- TCERG1 (transcription elongation regulator 1)
- UBE2C (ubiquitin conjugating enzyme E2 C)
- ULK2 (unc-51 like autophagy activating kinase 2)
- UTP25 (UTP25 small subunit processome component)
- XYLB (xylulokinase)
- YJU2 (YJU2 splicing factor homolog)
- ZNF287 (zinc finger protein 287)
- ZNF586 (zinc finger protein 586)

Down-regulated or lower (85):
- ZNF783 (zinc finger protein 783)
- AOAH (acyloxyacyl hydrolase)
- RREB1 (ras responsive element binding protein 1)
- CROCCP3 (CROCC pseudogene 3)
- TMEM230 (transmembrane protein 230)
- ZSCAN16 (zinc finger and SCAN domain containing 16)
- DUSP3 (dual specificity phosphatase 3)
- WASF3 (WASP family member 3)
- ABHD11 (abhydrolase domain containing 11)
- WNT7A (Wnt family member 7A)
- COPE (coat protein complex I subunit epsilon)
- ATP5MJ (ATP synthase membrane subunit j)
- ADGRE5 (adhesion G protein-coupled receptor E5)
- RPA1 (replication protein A1)
- APPBP2 (amyloid beta precursor protein binding protein 2)
- CDH2 (cadherin 2)
- ANK2 (ankyrin 2)
- ZNF787 (zinc finger protein 787)
- ADO (2-aminoethanethiol dioxygenase)
- ZNHIT3 (zinc finger HIT-type containing 3)
- POP4 (POP4 ribonuclease P/MRP subunit)
- AGXT (alanine--glyoxylate aminotransferase)
- BCAR3 (BCAR3 adaptor protein, NSP family member)
- GATA3 (GATA binding protein 3)
- PSME2 (proteasome activator subunit 2)
- EGFR (epidermal growth factor receptor)
- FAT1 (FAT atypical cadherin 1)
- HLA-DMA (major histocompatibility complex, class II, DM alpha)
- AKT1 (AKT serine/threonine kinase 1)
- DAXX (death domain associated protein)
- ATG3 (autophagy related 3)
- ATP6V0C (ATPase H+ transporting V0 subunit c)
- ELMO1 (engulfment and cell motility 1)
- PGM1 (phosphoglucomutase 1)
- CCL22 (C-C motif chemokine ligand 22)
- TDRD3 (tudor domain containing 3)
- LINC01565 (long independently transcribed non-coding RNA 1565)
- ZNHIT6 (zinc finger HIT-type containing 6)
- CES3 (carboxylesterase 3)
- ZNF79 (zinc finger protein 79)
- TEAD3 (TEA domain transcription factor 3)
- ZNHIT2 (zinc finger HIT-type containing 2)
- RPL18 (ribosomal protein L18)
- NPEPL1 (aminopeptidase like 1)
- BCL6 (BCL6 transcription repressor)
- REEP4 (receptor accessory protein 4)
- ASS1 (argininosuccinate synthase 1)
- GP2 (glycoprotein 2)
- CARMIL1 (capping protein regulator and myosin 1 linker 1)
- IARS2 (isoleucyl-tRNA synthetase 2, mitochondrial)
- ZZEF1 (zinc finger ZZ-type and EF-hand domain containing 1)
- ZNF84 (zinc finger protein 84)
- FCAR (Fc alpha receptor)
- PTPN1 (protein tyrosine phosphatase non-receptor type 1)
- MYL9 (myosin light chain 9)
- EHD4 (EH domain containing 4)
- DDR2 (discoidin domain receptor tyrosine kinase 2)
- NRIP3 (nuclear receptor interacting protein 3)
- PKLR (pyruvate kinase L/R)
- APMAP (adipocyte plasma membrane associated protein)
- LSR (lipolysis stimulated lipoprotein receptor)
- ZYX (zyxin)
- SPINK2 (serine peptidase inhibitor Kazal type 2)
- NPRL2 (NPR2 like, GATOR1 complex subunit)
- RPN1 (ribophorin I)
- WSB2 (WD repeat and SOCS box containing 2)
- MTCL1 (microtubule crosslinking factor 1)
- HROB (homologous recombination factor with OB-fold)
- FXYD6 (FXYD domain containing ion transport regulator 6)
- BCL7A (BAF chromatin remodeling complex subunit BCL7A)
- HLA-DRA (major histocompatibility complex, class II, DR alpha)
- HEG1 (heart development protein with EGF like domains 1)
- ASB1 (ankyrin repeat and SOCS box containing 1)
- ACRV1 (acrosomal vesicle protein 1)
- NALF2 (NALCN channel auxiliary factor 2)
- CNIH1 (cornichon family member 1)
- STAT5B (signal transducer and activator of transcription 5B)
- JMJD7 (jumonji domain containing 7)
- SATB1 (SATB homeobox 1)
- EBP (EBP cholestenol delta-isomerase)
- CACNB1 (calcium voltage-gated channel auxiliary subunit beta 1)
- CLN3 (CLN3 lysosomal/endosomal transmembrane protein, battenin)
- CDC14B (cell division cycle 14B)
- BBIP1 (BBSome interacting protein 1)
- ZSCAN12 (zinc finger and SCAN domain containing 12)

Gene list: CPC008 A375 6H-ncgc00182371-01-10.0
